Set: todralazine-1677
Species: Homo sapiens
Database: Harmonizome dataset CMAP Signatures of Differentially Expressed Genes for Small Molecules
Set type: small molecule perturbation
Association: gene-small molecule associations by differential expression of gene following small molecule perturbation
Measurement: gene expression by microarray

Increased expression (98):
SYNJ1, TRIM29, RCAN1, AP5Z1, TAGLN, GRM1, PLCB3, MCOLN3, CYP26A1, ITGB5, IKBKE, TMEM63A, ZNF350, ITPR1, AK2, PTGDS, SNTA1, SIPA1L3, MAPK14, CUL7, FBXO31, LRRFIP1, RANBP3, NFAT5, TGM2,
FMOD, PHKA2, CD83, ARHGDIA, ATP2B4, ERAP1, REEP1, SYNJ2, ATP2A3, ADM, NR4A2, IL1B, G3BP1, EMC1, PIGC, AGFG1, PARVA, IGHM, ERCC2, ADD3, GNG3, RAB28, TBC1D19, MAP3K8, RAD51B,
MARCKS, FOXRED2, FAM30A, FXR2, NFKBIB, HIVEP2, JPT2, GNL3L, C10orf95, MRPL41, GNG4, MRPS12, PPP4R3A, KMT5A, KLHDC8A, SIRT3, PDK2, DGAT1, SIK3, MTF2, SLC4A4, PLA2G10, CD48, ZKSCAN5, ATF7IP,
DHRS3, ATF6B, CHST10, PRKAR2A, TSPAN9, TMPRSS4, ARL2BP, PDE10A, NKX3-1, MUL1, TBC1D5, GSPT1, IRS2, GDPD5, APOBEC2, WDR33, SNW1, HAP1, PLK4, PLCG2, VIPR2, ALPK1, MTHFR

Decreased expression (99):
ACAD10, ARHGAP11A, ARHGEF26, ARRB1, ASH1L, ASPHD1, ATXN2, AXIN1, BCL11B, BEX4, BMAL2, C14orf132, C9orf40, CABYR, CARD8, CCNE1, CCNT1, CDH3, CDK5RAP2, CEP72, CLUH, CNNM3, COPS7B, CTNNBL1, DDIT3,
DOCK1, DSE, DUSP5, ECHDC3, ENTPD5, FAAP100, FBXL6, FHOD1, FLJ22184, FSTL3, GAA, GLTP, GTF2IRD1, GUSBP3, HIRA, HMOX1, HOXC13, IRF2BP1, ITGA5, KLC2, LCP1, LRFN4, LRRC37A2, LY6E, MAP1S,
MAP3K20, MAP3K6, MOSPD3, MT1HL1, MTHFSD, NALF2, NEK11, NIPAL2, NPIPB15, OTUD3, PAQR4, PARG, PDLIM2, PEX26, PHACTR4, PISD, RALGPS2, RAP1GAP2, RBM42, RIPK1, RNF31, RPAP1, S100A4, SH2D4A, SIGIRR,
SLC26A2, SLC38A12, SLC75A1, SMARCB1, SMU1, SNHG20, SOX12, SPINK4, TBCC, TESK2, TIMM50, TLN1, TMEM120B, TMEM184C, TNKS2, TOP6BL, TRIM25, USP18, ZNF140, ZNF250, ZNF282, ZNF408, ZNF573, ZSCAN31
